Baf Yields Intra-Complex Lethalities GSE108388 5
Homo sapiens, Enrichr library RNAseq Automatic GEO Signatures Human

Study: GSE108388
Set type: genes differentially expressed between conditions of a GEO RNA-seq study

Up-regulated or higher (250):
ABCC12, ABRACL, ACOX1, ACSL3, ACTR2, ACTR3, ADGRE5, AK4, ALDH1A3, ALPG, ALX1, ANO10, APC2, APOC1, ARPC1A, ARPC3, AS3MT, ATG3, ATIC, ATP6V0E1, ATP6V1H, ATP8A1, BAIAP2L1, BCHE, BCL9L,
BHLHE40, BLVRB, BMP7, C12orf75, C1orf115, C20orf96, CAP1, CAPN1, CAST, CCDC184, CCDC74B, CCDC80, CCDC91, CD109, CD9, CDC14A, CDX2, CELF2, CGAS, CHRNA5, CHST6, CITED2, CKAP4, CMC2, COCH,
CORO1C, CPT1C, CROT, CSRP1, CTD-2245F17.3, CTNND1, CTTN, CYB5B, CYP1A1, CYP51A1, CYSTM1, DAD1, DDR1, DDT, DEGS1, DHCR7, DHRS7, DLX2, DMKN, DPY19L1P1, DYNC1I2, EHD4, ELFN2, ELMOD1, ELOVL4,
ELOVL6, EMB, ENO2, ERG28, ERICH5, ESD, F11R, F12, F2RL1, FADS1, FAM177A1, FBXL16, FBXO2, FDFT1, FDPS, FOXA3, GAB3, GGH, GMFB, GNPNAT1, GPR27, GSS, GSTA4, GTF3A, H2AJ,
HEYL, HIGD1A, HMGCS1, HMOX2, HMSD, HOOK1, HOXC8, HOXD13, HPSE, IDH1, IDI1, IL10RB, INSIG1, ISOC1, ITGA3, ITGB4, ITGB8, KANK1, KHDC1, KIF13B, LDLR, LDLRAD2, LGALS8, LMNA, LPCAT3,
LPIN1, LPIN3, LSS, MANSC1, MAP1LC3B, MAP3K14, MAP4, MAPK9, MEI4, MEIOC, MID2, MNAT1, MPP1, MRAS, MRPL13, MRPS30, MSMO1, MVD, MVK, MYH9, MYL12A, MYO1C, MYO1E, NAP1L2, NAXE,
NDRG3, NID2, NKX6-1, NME3, NOMO3, NOP10, NPC1, NPC2, OSBP2, OSMR, OSTF1, PAPSS2, PATJ, PAX9, PCDHB16, PCDHB8, PDLIM2, PDXDC1, PHYH, PIGB, PLAAT1, PLEKHA4, PLIN2, PNCK, POFUT4,
PPP1R16B, PRR19, PTER, PTPN3, PTPRU, RAB39A, RAB3IL1, RAD50, RAP1GAP2, RASGEF1A, RBP1, RND2, RNF14, RP11-490G8.1, RP11-665C16.9, RPL39L, RTL8A, SACK1G, SASH1, SCAPER, SCD, SEC23B, SERPINB8, SFN, SHFL,
SHISA5, SHROOM1, SHTN1, SLC16A3, SLC17A5, SLC2A6, SLC44A3-AS1, SNPH, SNX10, SPINT2, SPTAN1, SREBF1, SREBF2, ST6GAL1, STARD4, STAT6, STX7, TACC2, TBC1D30, TC2N, TFCP2L1, TFPI2, TJP2, TLE6, TMBIM1,
TMC5, TMEM135, TMEM50A, TMEM67, TMEM92, TMSB10, TMUB1, TNNT1, TRABD2A, TRAF3IP2, TRIM58, TRIML2, TRPV4, TSPAN15, TUSC3, UBA6, UGP2, VANGL1, VDAC3, WBP2, WDR76, XPNPEP1, ZFAND4, ZNF681, ZNF730

Down-regulated or lower (250):
HOXC11, IRS4, DLX5, MFAP2, ADAMTSL1, HHIP, PDZRN3, ZNF385B, KCNH8, APLN, ODAD2, PLCD3, PLXNA2, NLGN2, ZNF740, ZNF250, SDK1, SEMA3D, PEG10, COL25A1, SLCO5A1, RPS6KA2, COL11A1, TENM1, TMEM163,
MPP7, SLC35F1, TOX2, PROK2, DRAXIN, WASF1, FBXO17, SHISA2, PRICKLE2, EHD3, SLIT3, MIDN, CALHM2, AKR1C3, PMAIP1, SLC43A3, KCNAB3, FZD1, SOX6, TCEAL8, ZNF397, FZD10, ZNF276, PTPRN2, ABTB3,
PAK6, HPGD, ADCY1, ZXDB, NMNAT2, GRIA2, SLC26A7, MYOM2, NAV3, ABCB1, RUNX1T1, ARHGAP36, NRXN2, SFRP1, ARMC5, SPIN3, OTX2, PLXDC2, TMEM47, NELL1, LDB1, ZNF770, AARSD1, CHL1, ANO4,
TMEFF2, EVX1, MAGI2, PLPPR5, CA8, NPNT, USP49, LMO1, ADM5, MAMLD1, ANGPTL2, CUEDC1, HRH2, ELAVL2, PGAP3, TMEM132E, NEUROG2, ALDH3A1, SPOCK3, PPP1R14C, TRMT9B, NELL2, IGSF11, SLC10A2, STS,
LRFN5, KCNK2, CYP27C1, CA5B, SNTB1, TSPAN11, BDH2, RELN, ZNF804A, DIRC3, SS18L1, ZBTB3, DERL3, PDE1B, DLC1, PGM5, LMO3, EDA, MALRD1, IFITM1, DCLK1, SOX5, ZNF219, FRMD4B, LRRC7,
IFITM2, PCSK9, MGAT4C, ARHGAP6, LAMB1, GPR157, TPD52L1, CAPN6, CYP39A1, GABRQ, DACH2, LANCL3, ACP1, EFEMP1, ADRA1A, SLAIN1, CGREF1, STUM, PRRX1, SEPTIN3, IGSF1, ST8SIA5, RFLNA, SLAIN2, PSMB8,
LAMA2, FOLH1, ADAMTS12, RP11-345P4.6, AKR1C1, MYH15, SCNN1D, RIMS4, RTEL1-TNFRSF6B, ZNF704, FOXC1, NLGN1, LPL, PDE10A, TIPARP, CD44, NKAIN3, SATB1, CLCN2, LRRN2, MLF1, SLC9A9, HACD4, PDCD4, ISL2,
NALF1, ZNF841, ADGRL3, PTPRK, IFT70A, ACTL8, ATP8A2, AC240274.1, COL24A1, AMBN, PCBP4, ENG, SLC2A5, SERTAD4, SYK, TMEM198B, CSMD1, H2AC25, NPTX2, ASS1, GSTM3, ING5, CHMP4C, ZNF544, SLC49A3,
LRRC17, MPP3, GAL3ST4, CNTFR, NALF2, KCNE3, SPPL2B, GOLIM4, CHST15, BHLHE22, SYDE2, IGSF9, TAFA5, TRABD2B, CERK, UNKL, PYROXD2, PARP10, DIO2, SERTM1, MAPK4, IAH1, ADAM22, THRB, NKX3-2,
GABRA5, ADAMTS17, DENND2B, PXDN, ZKSCAN8, ATRIP, DLX6, KLHL29, THSD7A, CHST5, MIGA2, ADAMTS7, CSPG4P10, TCEAL9, RASGEF1B, PDE11A, OLIG1, VILL, BRSK2, GRM8, CYYR1, FGFR3, FLRT2, KIT, ROBO1
